NPAT
Homo sapiens, Harmonizome dataset CM4AI KOLF21J CRISPRi Gene Perturbation Atlas

nuclear protein, ataxia-telangiectasia locus.  (NCBI Entrez Gene Database, 4863)

Set type: gene perturbation
Association: gene-gene perturbation associations by differential expression of gene A following perturbation of gene B
Measurement: gene expression by RNA-seq

Increased expression (346):
DCDC1, GLIS1, CFAP69, NOC4L, ANO4, APOBEC3F, UBOX5, NTN1, EDRF1, SARS2, RAB20, ZNF614, LACTB, MCTP1, NPHP4, COL1A1, EYA1, FBXO24, PDCD7, MNS1, PNMA1, ROBO3, FSIP2, KCTD10, DONSON,
NRG1, RNF14, METTL27, ARHGAP22, SPATA6L, C6orf120, APOF, GAL3ST3, PPP2R2C, FAM8A1, GAS2L3, ZNF484, MTX3, PHF1, EIF4G3, TCEAL7, PIGG, C11orf68, VAMP8, SIK1, CD163L1, NHEJ1, OR2B6, PZP, AGMAT,
EHD3, ISM1, RGS7BP, NOXO1, THAP8, HGF, KLRD1, FIGNL1, TNNT2, ENTHD1, PRKAB2, HEXIM2, ESRRB, RUMY4, TMEM200C, TBC1D5, MDH1B, WRAP53, SPN, TPPP, STEAP3, RASIP1, ANKRD42, ANK3, SGCB,
PROM2, PRSS21, TMEM125, ZNF347, SLC30A7, DRP2, SNAP25, HBS1L, NAGS, TNFAIP1, TSC22D3, SLC2A12, CFAP58, MGARP, PIGP, FOXL2NB, FAM89A, LGI4, ARHGEF10, SLC67A1, PDE4A, TBC1D24, GPR39, CNNM1, MYH3,
FMO4, FOXN4, PLCZ1, DECR2, IGSF22, NHLH1, ASB8, SPMIP5, DOK6, RAB35, RAB37, RIPOR1, WASHC3, RETREG1, RTL4, IQANK1, H3C8, CCDC192, MEIOC, H2BC15, JHY, LRMDA, UPK3BL1, MARCHF9, FHIP1B,
MINAR1, ATOSB, DNAAF11, TENT5C, PHETA1, BST1, KCND3, TEP1, ACHE, POMC, PPP2R5B, SPDYE2, ZCWPW1, MEP1A, ELAC1, ZER1, FOXL2, PAPLN, HMGCLL1, PDE6B, MYO7A, ZNF747, FGF20, SLC5A8, TNFSF13B,
TSGA10IP, TAF6L, MYB, SYT12, UNC80, ZNF684, GDF5, GPR137, C5, GLI2, ZNF250, DTX1, KCNAB2, TRHDE, LYSMD2, GAS2, CDC37L1, ZSWIM7, JAG2, PIEZO2, TMCC2, TP53I13, SPATA7, CDH11, SSR1,
HSD17B1, TRIM54, C1orf94, C2CD4C, PCDHGA5, PCDHGA1, CLDND2, LMOD3, THNSL2, ZDHHC23, RMDN3, AADAT, POLR3F, FOXJ2, ACOX3, ATP6V0A4, CCDC157, ZNF7, SOWAHD, ZFAND2A, TSKU, KCNMA1, ADORA1, DLL1, DYNC2LI1,
NRL, ZSCAN12, MIEF2, CALHM2, SLC52A3, PCDHA10, CFAP44, DNAH17, TPD52L1, RTN1, WIF1, GPR157, ZNF415, C2orf81, PPP1R13B, SPIN2A, SHANK3, TEX29, SLC18A2, DDIT3, PDK1, DLEC1, GCNT1, KCTD19, POMT2,
CHRNA9, TEAD3, ZYG11A, VSTM4, MAOB, OCM, SLC4A3, KBTBD8, PLD1, YWHAH, TMTC2, ACOT11, PRH1, CPXM2, WWP1, SLC38A5, DLGAP3, REEP6, TULP2, RASL12, SLC27A2, ANKRD39, IL10RA, CELSR2, MSH4,
GLMP, TYRO3, TARBP1, PICK1, MAPK13, KCNH2, SCN3A, ADM2, MXD3, NOS1, MRFAP1L1, GALNT18, KIF26B, CFAP221, ABCD4, DGAT1, PLOD1, SLC9B2, DGAT2, ZNF385A, TTC31, EPPK1, GRIA3, KCNC1, ARL4D,
ME3, ACE, IQSEC1, STK11IP, NEK4, AXIN2, ZFX, ALDH1A1, CD177, RASGEF1C, CYP19A1, NELL1, MLKL, RPS6KL1, RALB, CPTP, ALAD, ANGPTL1, RP2, DNAH1, CKAP2, NFAT5, RPL10A, WDR90, NOL12,
UNKL, INTS12, CHST3, DGKI, DPEP3, CLGN, SLC29A2, PHKG2, COLGALT2, ZNF628, LRFN1, E2F2, ZFPM1, TTBK1, MTMR1, RASGRP4, SLC4A4, CCDC40, DAB2, SAMD13, EIF3C, HLA-DMA, CFTR, SPRY4, GRK6,
CNOT9, ELMO1, ELP3, CTTNBP2, DENND2B, HYAL2, SAP130, VMA21, ACTB, CNMD, DKC1, SPTSSB, CHST8, BDH1, HEPH, DPY19L4, NAV2, VWDE, CTNNB1, ACBD3, SLC35F2

Decreased expression (259):
TGOLN2, TCP10L, GFOD1, ALAS1, DLST, SF3B4, C17orf75, BANP, SLC25A23, SESN2, CYP20A1, ATL3, DNM2, KATNB1, TAF6, APMAP, MMD, SLC9A8, ABHD17A, C2CD3, TRAM2, JKAMP, GRPEL1, LIAT1, TCEAL4,
PLK1, TBC1D22B, ZCCHC14, OGFR, FAM241B, CENPS, WIPI1, THAP6, BRPF3, PRDM11, SYDE2, NETO2, NR3C1, NSMAF, CEP68, CCDC122, WDR86, HMSD, C1orf50, KEAP1, PATZ1, URM1, RAB19, TGFB1, SSTR2,
KMT2B, HEXIM1, BCAT2, DICER1, LFNG, MEF2D, SIRAL2, ATG14, TRUB1, ATXN1, CDK14, SCARB1, RTN2, B3GNT7, GRIN2D, SGPP1, SLC67A2, HARS1, MEAK7, WASHC5, ZNF76, USP4, MIMS2, ADGRG2, HTRA2,
CAVIN3, ZSCAN32, LNPK, SELENOO, NOCT, DRC11, MSANTD7, RSKR, CENPVL3, TARS3, DNAAF9, CILK1, TCEAL9, H2AC25, ATP23, SFT2D2, CYB5D1, ZBTB18, PANX1, RRAGA, PPP2R5D, ZNF438, ERBB3, GZF1, LRFN5,
MYBL1, KHDRBS3, ARHGAP4, POLR2J, CCZ1, SPC24, RNF185, CREBRF, PPP1CC, RMND5B, PPM1K, ST3GAL4, C2CD2, ZNF23, SNRK, RBM10, EXOSC8, ZNF8, PHLDA3, STK38L, HSPA13, HSPA1B, TBC1D17, SALL3, PBK,
ARHGAP28, BIN1, SAMHD1, B4GAT1, LYSMD3, CLK4, TRMT2B, RNF19A, HYLS1, DUSP22, C22orf15, RINT1, ARL2BP, CBX2, MLYCD, KLHL12, TSPAN14, ZNF418, ATP7B, PAXIP1, ZNF605, RALBP1, NCOA4, GSTA4, PRR36,
PNPO, CCDC59, GFER, POLN, ENO2, CRISPLD2, MAPKAPK2, STIM1, TMEM160, CEP76, XPO7, DNHD1, EIF3K, EIF3A, SSH3, TOMM20, TMEM8B, SASS6, SETD9, DHRS4, PSEN2, SLC25A25, EFR3A, G6PC3, TRAF6,
WDR53, GSTO2, CD302, ENKD1, TSN, ZBTB26, SMG5, GALM, DCAKD, TMEM39B, ZNF85, PAQR3, NBEAL2, CAP2, APBA2, FKBP1B, MID1IP1, CRYZL1, TIMM17B, MRPS23, NANOG, ERCC6L, EPS8, ABCB10, UHRF1,
ARHGAP17, C1orf159, PKP2, TOP3A, AP3M1, PGBD5, PRKD2, SLC39A6, MTRES1, RRP9, TUBGCP5, GPKOW, SKI, AP1M1, PLCG1, PCED1B, B4GALT2, ERICH2, ERBB4, DPM3, TOR1B, TBC1D1, NT5C, SCO1, ACSS3,
CCDC32, THAP12, STK17B, EFHD2, DFFB, PIM1, SEC61A2, MPP2, CEP15, IGSF9B, FGF19, ZNF500, DUSP14, CIAO3, RIBC2, DCLRE1C, FAM193B, TATDN2, COG2, ALKBH1, HAUS4, MYH14, ZNF543, SLC43A1, FAM185A,
SCYL1, TAB3, STIM2, ARAP1, HLA-DPB1, RAD54L, GTF3C3, ETFDH, COQ4
